Set: Gsk3Α Inhibitor Brd0507 Brd0320 GSE109985 1
Species: Homo sapiens
Database: Enrichr library RNAseq Automatic GEO Signatures Human
Study: GSE109985
Set type: genes differentially expressed between conditions of a GEO RNA-seq study

Up-regulated or higher (250):
MEX3D, ITGB2, GNB2, CDT1, IER2, RALY, COX8A, MAPKAPK3, MYDGF, PRKCSH, PLEKHJ1, PPAN, PYCR2, SLC7A5, NOC2L, IRAK1, ARHGDIA, SLC3A2, PRMT1, NUP62, MAN2B1, RPS19, MLST8, MGAT4B, HSPBP1,
NHERF1, AC129492.1, LMAN2, SCAMP3, TIMM50, LONP1, TOR4A, BAX, COPE, TUBA1B, HPCAL1, ABCD1, RANBP1, RRM2, LRPAP1, CHI3L1, EIF3G, RP11-1035H13.3, GPAA1, TKT, CLPTM1, PUSL1, REPIN1, TMEM259, SPI1,
RPS5, NCLN, SLX9, TRMT61A, TMED9, ECH1, BOP1, UBE2SP2, TRIM28, CALR, SLC1A5, SH3GL1, SLC5A6, MFSD12, RNH1, VAV1, P4HB, DHX37, CHKA, SDF4, MED16, RPL18A, C1orf122, AGPAT2, MRPL4,
CCDC86, MDH2, RNF126, PKMYT1, ZNF787, MRPS7, MIF, ZNF574, RPS3, CYBA, MRPL14, DNAJC5, FBXW5, FAU, CDC37, TELO2, ANXA6, SRF, LRFN4, UBE2S, DDA1, BCL2L12, TIMP1, SLC38A12, ATP6V0B,
FMNL1, SRM, ZNF598, AP2A1, YBX1, RRP1, QSOX1, SNRPB, GUSB, HES6, NADK, UBA52, FLNA, YIF1B, RPL18, PFKP, HYAL2, RPUSD1, MYBL2, TMEM201, ATAD3A, CHCHD10, SH3BP1, EDF1, INF2,
PLOD3, CD320, U2AF2, ATP5F1D, CLUH, SLC19A1, SLBP, NDUFS7, PHGDH, HRAS, EEF1D, CEBPB, ORAI1, RPS9, DPP7, PRMT2IP, PES1, TOMM40, ADRM1, RPL28, KIAA2013, TFEB, NACC2, GAA, PIM3,
FAM174C, POLRMT, TLNRD1, CUTA, RPL13, PPP2R1A, SBNO2, THOP1, MYBBP1A, ZNF593, POLR2E, EIF6, NDUFA11, ODC1, GRN, PUS1, TPRN, ENO1, RALGDS, ALDOA, BSG, GPX4, LMO1, DOHH, SLC16A3,
CENPB, TM9SF1, DVL1, UTP4, FARSA, EXOSC4, HMGA1, MAZ, PFKFB3, GSK3A, GSR, PPP1R14B, VPS16, LGALS9, DDX49, TIMM13, PFN1, BOLA2B, PFDN2, UBL5, JUNB, RPS21, MRPS2, RPL8, ALYREF,
MTHFD1L, DNPEP, RPS11, PCYT2, KLF16, UNC93B1, RPS2, SLC52A2, RPS10, HACL2, ISG20L2, AURKAIP1, DDX39A, RPLP2, GUK1, AP2S1, COMMD4, IPO4, RRP9, RPS16, HSD17B10, ACTN4, NCAPH2, PKN1, RPL36,
CYB561A3, CRELD2, CHERP, TIMM10, FAH, SCAF1, RPS15, SSR4, TIGD5, GAPDH, SERF2, PPIB, LGALS1, FPGS, APEH, HAGHL, SDF2L1, VARS1, B3GAT3, PKM, RPS28, DNAAF5, HSPE1, G6PD, PTBP1

Down-regulated or lower (250):
AASDH, ABHD4, ABTB1, AC015688.3, AGO4, AKAP13, AKT3, ALDH5A1, ANTXR2, ARID4A, ASAP3, ASF1A, ATG13, ATG2B, ATM, ATOSA, ATP9A, ATRX, ATXN3, BCAS3, BICRAL, BLTP1, BNIP3L, BOD1L1, BPTF,
BRD8, BRWD1, BRWD3, BSDC1, BTG1, C18orf54, C1DP1, CALCOCO1, CARD8, CAT, CCDC117, CCDC28A, CCDC66, CCDC88A, CCNDBP1, CCNG2, CCPG1, CD44, CDK6, CDKL5, CEACAM4, CEACAM6, CENPC, CENPE, CENPF,
CEP350, CEP97, CGNL1, CHD6, CHMP1B, CILK1, CIRSR, COX18, CRBN, CREB3L4, CREBRF, CSGALNACT2, CYBRD1, CYP4V2, DENND4A, DHRS9, DICER1, DOCK11, DPYSL2, EAPP, EBF3, ELK3, ETNK1, ETV6, FAM117A,
FAM135B, FBXL20, FBXL4, FBXO25, FBXO33, FOXP1, FRAT2, FRG1, GABPA, GARRE1, GATAD2B, GCC2, GFM2, GNPTAB, GOLGB1, GOLPH3L, GPR146, HBP1, HECA, HELZ, HERPUD1, HERPUD2, HIPK3, IFITM1, INTS2,
ITSN2, JMJD1C, JMY, KDM3A, KDM5A, KDM5B, KDM6A, KDSR, KIF3C, KLF7, KLHL24, KRIT1, LZTFL1, MAN1A2, MARCHF8, MARF1, MAT2B, MBNL2, MBTD1, MED23, MIMS2, MSL3, MT-ND4L, MTBP, MTND2P28,
MXD4, MXI1, MYO9A, NBPF14, NBR1, NCBP3, NCKAP1L, NIPAL3, NR1D2, NUMB, OGA, PAN3, PARP14, PARP4, PBXIP1, PCMTD1, PCMTD2, PDCD4, PDHB, PDK1, PHF21A, PHF3, PHF6, PIK3C2B, PIK3CA,
PIKFYVE, PINK1, PLEKHM3, PLXNC1, PNPLA8, PNRC1, PPM1B, PRUNE1, PSMD12, PTPRC, RAB27B, RAB5B, RASA1, RB1CC1, REST, RFX7, RICTOR, RMND5A, RNASEL, RNF103, RNF19A, RNF24, ROCK1, ROCK2, RSF1,
RXRB, SAMD9, SAMTOR, SBNO1, SEMA6A, SEPSECS, SERINC1, SERINC3, SERPINB8, SETX, SFMBT2, SLC12A6, SLC25A36, SLC26A2, SLC38A2, SLC39A10, SLU7, SMC4, SOS1, SOS2, SPOCK1, SPTLC2, SSH2, ST3GAL6, ST8SIA4,
STAG2, SYF2, TASOR, TBC1D15, TCF4, TDRKH, TGFBR1, TLR4, TMEM87B, TNKS, TNRC6B, TPR, TPRG1L, TRIM22, TRIM33, TSC22D3, TTBK2, TTK, UBALD2, UBE2J1, UBXN4, UBXN7, USP24, USP34, UTP25,
UTRN, VPS13A, WDFY1, WDR45, WDR48, WDTC1, WHAMMP2, XRN1, YAF2, YIPF4, YPEL1, YPEL2, YPEL5, ZBED6, ZBTB44, ZC3H11A, ZER1, ZKSCAN8, ZMYM2, ZNF212, ZNF33B, ZNF37A, ZNF518A, ZNF638, ZSCAN26
